Organism: Homo sapiens
Source: Enrichr library LINCS L1000 Chem Pert
Set type: genes differentially expressed after treatment with a drug or compound
Resource: https://clue.io/

Up-regulated or higher (73):
ACRV1, ACTG1, ADCY2, ADH5, AKAP9, AKR1C2, APEH, ASRGL1, BCR, BHLHE40, BIRC2, C11orf71, C2CD5, C5, CA14, CAPRIN1, CBLL1, CCDC59, CCL25, CCR9, CD6, CDH3, CDK4, CEP76, CHRNA9,
COL8A2, COQ8A, CPD, CPNE6, CROCC, CYP3A43, DNMT3L, DRD2, DYNC2LI1, EPB41L1, EPN2, EPOR, FKBP1A, GDI2, GRID2, GTF2H3, GTSE1, GUCY1B1, HCRTR2, JUN, LIMCH1, MAIP1, MNAT1, NOTCH1, PAX4,
PHKB, PLP1, PLS3, PLXDC1, PLXNA1, POP5, PPARG, PRCP, PRKAG2, PROS1, PTBP2, PTK2B, PWP1, SIKE1, SLC22A1, SLC29A1, SLC30A10, SLC38A6, SNCA, SPPL2B, TRIM13, TRPM3, ZC3H7B

Down-regulated or lower (31):
- LHCGR (luteinizing hormone/choriogonadotropin receptor)
- GGCX (gamma-glutamyl carboxylase)
- KCNK5 (potassium two pore domain channel subfamily K member 5)
- ACAA2 (acetyl-CoA acyltransferase 2)
- PCBD1 (pterin-4 alpha-carbinolamine dehydratase 1)
- XBP1 (X-box binding protein 1)
- LMNB2 (lamin B2)
- LRPAP1 (LDL receptor related protein associated protein 1)
- WSB1 (WD repeat and SOCS box containing 1)
- ANAPC5 (anaphase promoting complex subunit 5)
- INO80B (INO80 complex subunit B)
- AURKA (aurora kinase A)
- KIF22 (kinesin family member 22)
- LMX1B (LIM homeobox transcription factor 1 beta)
- TAPBPL (TAP binding protein like)
- COPZ1 (coat protein complex I subunit zeta 1)
- ITIH4 (inter-alpha-trypsin inhibitor heavy chain 4)
- IFT74 (intraflagellar transport 74)
- CBX8 (chromobox 8)
- ITGB1BP1 (integrin subunit beta 1 binding protein 1)
- ARMH3 (armadillo like helical domain containing 3)
- ADAR (adenosine deaminase RNA specific)
- IPO7 (importin 7)
- CERS4 (ceramide synthase 4)
- TM9SF1 (transmembrane 9 superfamily member 1)
- ADAM17 (ADAM metallopeptidase domain 17)
- CCND3 (cyclin D3)
- IMPG1 (interphotoreceptor matrix proteoglycan 1)
- TSKU (tsukushi, small leucine rich proteoglycan)
- SEC63 (SEC63 protein translocation regulator)
- PRKCI (protein kinase C iota)

Gene list: CPC006 A549 6H-pimozide-10.0
